Silenced gene: ZNF416
Species: Homo sapiens
Database: CM4AI KOLF21J CRISPRi Gene Perturbation Atlas, Harmonizome

Up-regulated genes (220):
EXOC1L, MZF1, NLRC3, MEIG1, SMKR1, ASIC4, CDC20B, AMN, RELN, MOCS2, ZNF726, ATP5MGL, GFI1, PODNL1, LRP8, TTYH3, PRDM7, ENSA, GBX2, AVPR1B, RD3, PGGHG, OXER1, NEIL3, CAPN14,
PTCRA, ARGFX, SERPINC1, GPBAR1, CTXN2, AGPAT1, PRDX5, ADAMTSL5, KCNH3, EXTL1, ZDHHC7, B3GALT2, CBFA2T3, OSTN, CIMIP1, EVPLL, SLC5A9, MIEF1, GPD1, KCNK9, RTP1, CSF1R, GRIN1, LVRN, GJD2,
SLC44A4, SPMAP2L, RAB7B, GABARAPL2, C9orf43, HLA-DRB5, HPGD, CNGB1, CFP, CCDC13, NPAS3, CD27, RTL9, CYFIP1, HUS1B, HEATR9, C1orf141, ZCWPW1, PCDH20, GDPD3, GAD2, SNRNP25, CD53, B3GNT9, KISS1,
EME1, CA8, ROPN1, BTBD18, KRT13, PTGER4, PRPF31, DRD4, CRYM, TAS2R46, SKI, GDI1, THPO, ACER1, SACK1C, CD177, BCAP29, CABP4, NPIPB15, CDKN2A, SMIM38, NUP50, LYLDT1, C3orf22, DEFB131B,
SPINK6, MUC13, IFNLR1, SPAG8, PSME2, FDX1, ERLN, STX1A, TEKT1, PTGDR, BHLHA9, PATE4, MORF4L1, BTBD16, EVI2B, LANCL3, RNASE9, TTC9B, LOC124906010, CFAP276, DGCR2, HSD17B13, LENG8, CLEC4A, FOXI2,
SPNS3, PDILT, ST6GALNAC1, GALR2, UBE2M, EPGN, PRICKLE2, B4GALNT1, TPBGL, MYZAP, LRRC46, AKR1C2, ADGB, ABCA4, VMO1, DYNLT1, SSX1, LRRC66, TPPP2, NOL4L, MEIOSIN, GOT1L1, CYP2A6, MSANTD3, GABRA3,
CLXN, GPR35, S100A3, STX11, SEPTIN14, RGSL1, RNASEH2C, PCDHB13, POMK, BCL2A1, CCL5, H4C14, CXorf58, PCDHGB2, CDC14C, CD320, GAGE10, SPMAP1, TMBIM4, HK3, SALL4, MLANA, LIMA1, AQP6, PRRT4,
OR14A2, FOXE3, ALX3, BCL2L15, CA1, SP1, LIX1, SYT15, RBKS, SKP2, ADGRD1, MYO1G, SFTPB, RAX, DCST1, LRRTM2, RAD21L1, TDRD6, TSPAN1, SSU72, POU2AF3, LRRC36, MPIG6B, XCL2, ANXA8,
LGALS2, TBX18, WDR1, AKR1C3, KY, PRDM12, ASCL2, CPLX4, OR2AG1, LMCD1, WNT9B, CD34, GCOM1, GOLGA6A, GPR26, CSF3R, GBP4, HMGXB3, MSX2, MAML2
